Gene set: BRD-K28120860_-666_HEPG2_6.0_h_10.0_um
Species: Homo sapiens
Database: Harmonizome dataset LINCS L1000 CMAP Signatures of Differentially Expressed Genes for Small Molecules
Set type: small molecule perturbation
Association: gene-small molecule associations by differential expression of gene following small molecule perturbation
Measurement: gene expression by L1000 assay

Increased expression (78):
ADGRG1, ADGRG6, AKR1C1, ALDH1A3, APOLD1, ARHGEF2, ATF3, CA2, CAMK2N1, CAV2, CCN2, CD9, CDKN1B, CEACAM6, CHIC2, CHN2, CSTA, CTBP2, DDIT3, DUSP6, EGR1, EMP1, EPS8, F2RL1, FERMT1,
FGFR4, FOSB, FOXJ3, GABPB1, GADD45B, GEM, GREM1, H1-0, H2BC4, ICAM2, IDO1, IER3, IGFBP5, JUN, KCNJ15, KCNJ16, KCNJ2, KLF2, KLF4, KLHL24, LXN, MAFF, MAGEA3, MAPKAPK5, MDK,
MGAM, NQO1, NR4A1, PDGFA, PDLIM4, PLAT, PLPP3, QKI, RGCC, S100P, SASH1, SEC14L1, SERPINE1, SIK1, SMAD3, SMAGP, SMURF2, SPAG9, SPINT1, STC1, TACSTD2, TGFA, TMEM255A, TSC22D2, VWF,
ZBTB10, ZFP36, ZNF423

Decreased expression (44):
- 1060P11.3
- ANKRD36B (ankyrin repeat domain 36B)
- ARAP2 (ArfGAP with RhoGAP domain, ankyrin repeat and PH domain 2)
- AURKA (aurora kinase A)
- CFB (complement factor B)
- CP (ceruloplasmin)
- DCN (decorin)
- DCPH1 (damage control phosphatase 1)
- DLGAP5 (DLG associated protein 5)
- EHD3 (EH domain containing 3)
- ESR1 (estrogen receptor 1)
- FASTKD5 (FASTK mitochondrial RNA regulator 5)
- FBXO9 (F-box protein 9)
- FLG (filaggrin)
- GJA1 (gap junction protein alpha 1)
- GLUL (glutamate-ammonia ligase)
- GOLGA8A (golgin A8 family member A)
- GPER1 (G protein-coupled estrogen receptor 1)
- GRIA2 (glutamate ionotropic receptor AMPA type subunit 2)
- KIF20A (kinesin family member 20A)
- LINC00342 (long independently transcribed non-coding RNA 342)
- LOC100505650
- LRRN3 (leucine rich repeat neuronal 3)
- LTB (lymphotoxin beta)
- LUM (lumican)
- MAFB (MAF bZIP transcription factor B)
- METRN (meteorin, glial cell differentiation regulator)
- MMP9 (matrix metallopeptidase 9)
- NAP1L1 (nucleosome assembly protein 1 like 1)
- NRN1 (neuritin 1)
- PCOLCE (procollagen C-endopeptidase enhancer)
- PGK1 (phosphoglycerate kinase 1)
- PNISR (PNN interacting serine and arginine rich protein)
- POLD4 (DNA polymerase delta 4, accessory subunit)
- POLE2 (DNA polymerase epsilon 2, accessory subunit)
- PSRC1 (proline and serine rich coiled-coil 1)
- SLC39A6 (solute carrier family 39 member 6)
- SMCO4 (single-pass membrane protein with coiled-coil domains 4)
- SRSF11 (serine and arginine rich splicing factor 11)
- TLE1 (TLE family member 1, transcriptional corepressor)
- TLR4 (toll like receptor 4)
- TNNT1 (troponin T1, slow skeletal type)
- TSEN2 (tRNA splicing endonuclease subunit 2)
- USP34 (ubiquitin specific peptidase 34)
